Organism: Homo sapiens
Source: Harmonizome dataset LINCS L1000 CMAP Signatures of Differentially Expressed Genes for Small Molecules
Set type: small molecule perturbation
Association: gene-small molecule associations by differential expression of gene following small molecule perturbation
Measurement: gene expression by L1000 assay

Increased expression (16):
- AGR2 (anterior gradient 2, protein disulphide isomerase family member)
- CCND2 (cyclin D2)
- CDC25B (cell division cycle 25B)
- CDH3 (cadherin 3)
- CXCL10 (C-X-C motif chemokine ligand 10)
- FXYD3 (FXYD domain containing ion transport regulator 3)
- HPGD (15-hydroxyprostaglandin dehydrogenase)
- IDO1 (indoleamine 2,3-dioxygenase 1)
- ITPR1 (inositol 1,4,5-trisphosphate receptor type 1)
- KLF5 (KLF transcription factor 5)
- LYN (LYN proto-oncogene, Src family tyrosine kinase)
- NRN1 (neuritin 1)
- PLPP3 (phospholipid phosphatase 3)
- SERPINB1 (serpin family B member 1)
- SOX11 (SRY-box transcription factor 11)
- TPD52L1 (TPD52 like 1)

Decreased expression (10):
ACTA2, ALCAM, CCN2, IGFBP7, MCAM, MYLK, PLAU, PXDN, TAGLN, TPM1

Set: BRD-A10523515_GSK-429286A_A549_24_h_3.33_um
